Gene list: BRD-K84203638_4-[(1-methyl-2-oxo-1,2-dihydroquinolin-4-yl)oxy]-N-(4-methylpyridin-2-yl)butanamide_PC3_24.0_h_10.0_um
Species: Homo sapiens
Database: Harmonizome dataset LINCS L1000 CMAP Signatures of Differentially Expressed Genes for Small Molecules
Set type: small molecule perturbation
Association: gene-small molecule associations by differential expression of gene following small molecule perturbation
Measurement: gene expression by L1000 assay

Increased expression (64):
1060P11.3, ACKR3, ALB, ASGR2, ASPN, ATF3, CA1, CA2, CA4, CADM1, CALD1, CD74, CD9, CDH1, CDKN1A, CLC, CLCA4, COL1A2, DDIT4, EFHD1, EGR1, EMP1, FABP1, FRY, GLUL,
GPNMB, H2BC21, H3C10, HBD, ID2, ID4, IGFBP5, IGKV4-1, JAG1, JUN, KLF6, KLF9, LAMP5, MAFB, MAFF, MICAL2, MIR22HG, MS4A12, MS4A3, NR4A2, PCK1, PLVAP, PRG2, RGCC, RGS16,
RGS5, SERINC5, SGK1, SLC2A3, STC1, TCF4, TF, TFAP2A, THBS2, THY1, TMT1A, TXNIP, VTCN1, WIF1

Decreased expression (120):
SNAPC1, PPP1R14B, HEATR1, CEACAM5, CCDC22, ANXA3, SLC20A1, ERGIC2, CDKN3, TGM2, PSMA3, NBEA, KIF2C, NUP62, NIPSNAP1, MRPS16, LGALS3BP, ACTN1, POLE2, MRPS7, PPP3CB, ODC1, AQP3, PPP2R3C, AKAP1,
SPATA20, GALNT11, SLC16A3, PNMA2, ALDH1A2, ATP5PD, IFRD2, TMEM135, SNRPE, LOXL1, GGT1, ITGA3, MRPS35, LSM6, PNKP, TRIP6, CENPA, GATD3, JPT1, CDC25B, DKK1, HDDC2, PAICS, TNFRSF10B, UBE3C,
TYMS, FASTKD3, PSMG1, RFC5, GRSF1, SRPX, BAZ1A, RPL36AL, SUV39H1, CLGN, IL13RA2, PTGES, AXL, PLSCR3, ETFB, FAM216A, AP5M1, EIF5, TSPAN13, TRIM16, CBR3, AK2, PPARG, UQCR10, IMPDH2,
PLS1, ABCF3, ABLIM1, ARFIP2, GALNT7, LPAR1, NUP210, FPGS, LAMB3, MRPL12, LPCAT1, C2CD5, BIN1, TOP2A, TOM1L1, GMDS, ABCC3, SKIC2, FKBP3, RRM1, PLCB4, NDUFA3, DUS1L, LRP10, COX11,
CHMP4A, SUB1, PLAAT3, CAV2, CDK4, RPS11, ADGRE5, ALDH1A3, NFIB, IGFBP6, SERPINE2, AKAP10, PFAS, BASP1, SLIRP, PRMT1, MRPL20, PIP, MYBPC1, POP5
